# BE-18-EM88_0.01uM

Organism: Homo sapiens
Source: Harmonizome dataset NIBR DRUG-seq U2OS MoA Box Gene Expression Profiles
Set type: drug perturbation
Association: gene-drug perturbation associations by differential expression of gene following drug perturbation
Measurement: gene expression by RNA-seq

Dose=0.01uM, Nimesulide, Cyclooxygenase-2 Inhibitors targeting PTGS2, SC5D (Novartis, 4495)

Decreased expression (1):
- XAGE1A (X antigen family member 1A)

Link: https://pubchem.ncbi.nlm.nih.gov/compound/4495
